# trichlormethiazide-2998

Organism: Homo sapiens
Source: Harmonizome dataset CMAP Signatures of Differentially Expressed Genes for Small Molecules
Set type: small molecule perturbation
Association: gene-small molecule associations by differential expression of gene following small molecule perturbation
Measurement: gene expression by microarray

Increased expression (98):
- EDN3 (endothelin 3)
- NRP1 (neuropilin 1)
- NKX2-1 (NK2 homeobox 1)
- CXXC4 (CXXC finger protein 4)
- RNF122 (ring finger protein 122)
- SIGLEC1 (sialic acid binding Ig like lectin 1)
- TNFRSF9 (TNF receptor superfamily member 9)
- EFNB3 (ephrin B3)
- TSC22D4 (TSC22 domain family member 4)
- B4GALT1 (beta-1,4-galactosyltransferase 1)
- ZNF34 (zinc finger protein 34)
- IVL (involucrin)
- INF2 (inverted formin 2)
- SPOCK2 (SPARC (osteonectin), cwcv and kazal like domains proteoglycan 2)
- ADAM12 (ADAM metallopeptidase domain 12)
- EFNA3 (ephrin A3)
- TIMELESS (timeless circadian regulator)
- LEF1 (lymphoid enhancer binding factor 1)
- EVA1B (eva-1 homolog B)
- NR2F2 (nuclear receptor subfamily 2 group F member 2)
- KCNAB1 (potassium voltage-gated channel subfamily A regulatory beta subunit 1)
- ZNF287 (zinc finger protein 287)
- TEAD3 (TEA domain transcription factor 3)
- HOXB3 (homeobox B3)
- CHN2 (chimerin 2)
- KIAA0513 (KIAA0513)
- MVP (major vault protein)
- FOXO4 (forkhead box O4)
- RPS2P45 (ribosomal protein S2 pseudogene 45)
- LILRA2 (leukocyte immunoglobulin like receptor A2)
- POU2F2 (POU class 2 homeobox 2)
- HUWE1 (HECT, UBA and WWE domain containing E3 ubiquitin protein ligase 1)
- SSTR4 (somatostatin receptor 4)
- GRIK5 (glutamate ionotropic receptor kainate type subunit 5)
- COL1A2 (collagen type I alpha 2 chain)
- TSC2 (TSC complex subunit 2)
- CRYBG2 (crystallin beta-gamma domain containing 2)
- NECTIN1 (nectin cell adhesion molecule 1)
- LAMA2 (laminin subunit alpha 2)
- SOD2 (superoxide dismutase 2)
- EMP1 (epithelial membrane protein 1)
- GAST (gastrin)
- SHANK2 (SH3 and multiple ankyrin repeat domains 2)
- SLC6A2 (solute carrier family 6 member 2)
- CEACAM7 (CEA cell adhesion molecule 7)
- ARHGEF38 (Rho guanine nucleotide exchange factor 38)
- TUBG2 (tubulin gamma 2)
- KHDRBS3 (KH RNA binding domain containing, signal transduction associated 3)
- HDGFL3 (HDGF like 3)
- FCGBP (Fc gamma binding protein)
- KCNAB3 (potassium voltage-gated channel subfamily A regulatory beta subunit 3)
- MMP11 (matrix metallopeptidase 11)
- RASL11B (RAS like family 11 member B)
- GSPT2 (G1 to S phase transition 2)
- GPX2 (glutathione peroxidase 2)
- KDSR (3-ketodihydrosphingosine reductase)
- AXIN1 (axin 1)
- SH3TC1 (SH3 domain and tetratricopeptide repeats 1)
- CYP1B1 (cytochrome P450 family 1 subfamily B member 1)
- HNF1B (HNF1 homeobox B)
- DGKE (diacylglycerol kinase epsilon)
- TMEM242 (transmembrane protein 242)
- DDAH2 (DDAH family member 2, ADMA-independent)
- FLVCR2 (FLVCR choline and putative heme transporter 2)
- SARM1 (sterile alpha and TIR motif containing 1)
- FBLN1 (fibulin 1)
- RHBDF1 (rhomboid 5 homolog 1)
- CSF1 (colony stimulating factor 1)
- PON3 (paraoxonase 3)
- RORC (RAR related orphan receptor C)
- SSH3 (slingshot protein phosphatase 3)
- SLC1A7 (solute carrier family 1 member 7)
- BGN (biglycan)
- BMP1 (bone morphogenetic protein 1)
- AKR1C1 (aldo-keto reductase family 1 member C1)
- ABHD6 (abhydrolase domain containing 6, acylglycerol lipase)
- LIMD2 (LIM domain containing 2)
- DGCR8 (DGCR8 microprocessor complex subunit)
- RARRES2 (retinoic acid receptor responder 2)
- MYO6 (myosin VI)
- APBB2 (amyloid beta precursor protein binding family B member 2)
- GJA8 (gap junction protein alpha 8)
- SSBP2 (single stranded DNA binding protein 2)
- ULBP1 (UL16 binding protein 1)
- ANG (angiogenin)
- SLC5A2 (solute carrier family 5 member 2)
- FDPS (farnesyl diphosphate synthase)
- ETV2 (ETS variant transcription factor 2)
- RGS1 (regulator of G protein signaling 1)
- KCTD2 (potassium channel tetramerization domain containing 2)
- IFI44 (interferon induced protein 44)
- CATSPERZ (catsper channel auxiliary subunit zeta)
- ZNF500 (zinc finger protein 500)
- BGLAP (bone gamma-carboxyglutamate protein)
- XRCC6 (X-ray repair cross complementing 6)
- COL17A1 (collagen type XVII alpha 1 chain)
- DCN (decorin)
- JAG1 (jagged canonical Notch ligand 1)

Decreased expression (97):
ANKRD36, ANXA3, AP5S1, APBB1IP, APPL2, ATPAF2, BTF3P11, BTF3P12, CACNB4, CASP5, CBL, CCDC25, CDHR2, CDK6, CDR2L, CEP97, CHRNB1, CORT, DENND5B, DGLUCY, DNAAF2, DNAJC17, DOLK, EBF2, ECI2,
EEF2KMT, ENTPD5, FEM1C, FES, FGF23, FKBPL, FLT4, FOXRED2, FPGT, GNL3LP1, H2AC14, H2AC8, H2BC15, HCK, HOXB9, HYMAI, IFT56, IL12B, INPP1, KHDRBS2, KIF23, KPTN, KRT20, LTC4S, LY6D,
LY6E, MAP3K8, MAP4K3, MBIP, METTL16, MINDY3, MOCS3, MRPS18C, MTSS2, MYL5, NCKAP1L, NOL6, NPIPB15, NR1D2, NRGN, PAQR4, PBOV1, PDE6C, PDZD7, PIP, PKIG, PLTP, POGLUT2, PPDPF, PRB3,
RARS1, RBL1, RCAN3, SCRN3, SH3GL1, SLC20A2, SLC39A7, SLC7A7, SMR3A, SNX16, SPATA2L, SRD5A3, TCTN1, TMEM209, TMEM212, TPBG, TRIM5, UEVLD, ZBTB6, ZNF322P1, ZNF668, ZSCAN31
